Organism: Homo sapiens
Source: Enrichr library LINCS L1000 Chem Pert
Set type: genes differentially expressed after treatment with a drug or compound
Resource: https://clue.io/

Up-regulated or higher (41):
- ABCG1 (ATP binding cassette subfamily G member 1)
- ADGRG2 (adhesion G protein-coupled receptor G2)
- AGR2 (anterior gradient 2, protein disulphide isomerase family member)
- CAMK2N1 (calcium/calmodulin dependent protein kinase II inhibitor 1)
- CD40 (CD40 molecule)
- CDK5RAP3 (CDK5 regulatory subunit associated protein 3)
- CLU (clusterin)
- CPS1 (carbamoyl-phosphate synthase 1)
- CTSH (cathepsin H)
- FUCA1 (alpha-L-fucosidase 1)
- GABRP (gamma-aminobutyric acid type A receptor subunit pi)
- GDF15 (growth differentiation factor 15)
- GRB7 (growth factor receptor bound protein 7)
- ID1 (inhibitor of DNA binding 1)
- IGFBP6 (insulin like growth factor binding protein 6)
- ISYNA1 (inositol-3-phosphate synthase 1)
- JADE2 (jade family PHD finger 2)
- KCNJ2 (potassium inwardly rectifying channel subfamily J member 2)
- KCNN4 (potassium calcium-activated channel subfamily N member 4)
- KRT17 (keratin 17)
- KRT19 (keratin 19)
- MTSS1 (MTSS I-BAR domain containing 1)
- OSBPL3 (oxysterol binding protein like 3)
- P4HTM (prolyl 4-hydroxylase, transmembrane)
- PAN2 (poly(A) specific ribonuclease subunit PAN2)
- PDGFD (platelet derived growth factor D)
- PLXNB2 (plexin B2)
- PSCA (prostate stem cell antigen)
- RASSF2 (Ras association domain family member 2)
- RIPOR2 (RHO family interacting cell polarization regulator 2)
- SCGB2A1 (secretoglobin family 2A member 1)
- SERPINB5 (serpin family B member 5)
- SLC2A10 (solute carrier family 2 member 10)
- SMARCA2 (SWI/SNF related BAF chromatin remodeling complex subunit ATPase 2)
- SNN (stannin)
- SOX9 (SRY-box transcription factor 9)
- ST6GALNAC2 (ST6 N-acetylgalactosaminide alpha-2,6-sialyltransferase 2)
- TBXA2R (thromboxane A2 receptor)
- TFAP2A (transcription factor AP-2 alpha)
- TFF1 (trefoil factor 1)
- TRIM2 (tripartite motif containing 2)

Down-regulated or lower (75):
- ACSL1 (acyl-CoA synthetase long chain family member 1)
- ADAM12 (ADAM metallopeptidase domain 12)
- ADM (adrenomedullin)
- AK4 (adenylate kinase 4)
- AMIGO2 (adhesion molecule with Ig like domain 2)
- AZGP1 (alpha-2-glycoprotein 1, zinc-binding)
- BAG2 (BAG cochaperone 2)
- BNIP3 (BCL2 interacting protein 3)
- CCL2 (C-C motif chemokine ligand 2)
- CD59 (CD59 molecule (CD59 blood group))
- CFLAR (CASP8 and FADD like apoptosis regulator)
- CHRDL1 (chordin like 1)
- CKAP4 (cytoskeleton associated protein 4)
- CLIC4 (CLIC family member 4)
- CNIH4 (cornichon family member 4)
- CXCL12 (C-X-C motif chemokine ligand 12)
- CYB5A (cytochrome b5 type A)
- DPYSL3 (dihydropyrimidinase like 3)
- EDN1 (endothelin 1)
- EFHD1 (EF-hand domain family member D1)
- EGF (epidermal growth factor)
- EIF5 (eukaryotic translation initiation factor 5)
- FABP7 (fatty acid binding protein 7)
- FAP (fibroblast activation protein alpha)
- GADD45B (growth arrest and DNA damage inducible beta)
- GCH1 (GTP cyclohydrolase 1)
- GFPT2 (glutamine--fructose-6-phosphate transaminase 2)
- GNA15 (G protein subunit alpha 15)
- HERPUD1 (homocysteine inducible ER protein with ubiquitin like domain 1)
- HILPDA (hypoxia inducible lipid droplet associated)
- IARS2 (isoleucyl-tRNA synthetase 2, mitochondrial)
- ICAM1 (intercellular adhesion molecule 1)
- IER3 (immediate early response 3)
- IGF1 (insulin like growth factor 1)
- IGFBP3 (insulin like growth factor binding protein 3)
- IL32 (interleukin 32)
- INHBA (inhibin subunit beta A)
- INSIG1 (insulin induced gene 1)
- JMJD6 (jumonji domain containing 6, arginine demethylase and lysine hydroxylase)
- LMCD1 (LIM and cysteine rich domains 1)
- LOX (lysyl oxidase)
- LRIG1 (leucine rich repeats and immunoglobulin like domains 1)
- LRRC17 (leucine rich repeat containing 17)
- MAN1A1 (mannosidase alpha class 1A member 1)
- MAP7 (microtubule associated protein 7)
- MARCKS (myristoylated alanine rich protein kinase C substrate)
- MFAP5 (microfibril associated protein 5)
- MIR22HG (MIR22 host gene)
- MMADHC (metabolism of cobalamin associated D)
- MSMO1 (methylsterol monooxygenase 1)
- NAMPT (nicotinamide phosphoribosyltransferase)
- NNMT (nicotinamide N-methyltransferase)
- PLN (phospholamban)
- PLOD2 (procollagen-lysine,2-oxoglutarate 5-dioxygenase 2)
- PRSS23 (serine protease 23)
- PTGER3 (prostaglandin E receptor 3)
- RAD23B (RAD23 nucleotide excision repair protein B)
- RRAS2 (RAS related 2)
- SDC2 (syndecan 2)
- SEMA3C (semaphorin 3C)
- SERPINE1 (serpin family E member 1)
- TACSTD2 (tumor associated calcium signal transducer 2)
- TFRC (transferrin receptor)
- THBS1 (thrombospondin 1)
- TNFAIP3 (TNF alpha induced protein 3)
- TNFAIP6 (TNF alpha induced protein 6)
- TOR1A (torsin family 1 member A)
- TSPAN13 (tetraspanin 13)
- TUBB2A (tubulin beta 2A class IIa)
- TXNDC9 (thioredoxin domain containing 9)
- UBE2E1 (ubiquitin conjugating enzyme E2 E1)
- UCHL1 (ubiquitin C-terminal hydrolase L1)
- UGCG (UDP-glucose ceramide glucosyltransferase)
- UGP2 (UDP-glucose pyrophosphorylase 2)
- VLDLR (very low density lipoprotein receptor)

Gene set: LJP005 HA1E 24H-CYT387-3.33
